FZD8 knockdown 96h A549
Homo sapiens, Enrichr library L1000 Kinase and GPCR Perturbations

Set type: genes differentially expressed after knockdown, knockout, mutation or overexpression of the named gene
Resource: https://clue.io/

Up-regulated or higher (300):
FLJ21369, RBM12B-AS1, KLHL1, EFHC2, GRID2, SLC66A3, LGALS13, MIER2, OR7C1, RAP1A, TSBP1, SLC2A11, KIF16B, LONP2, PPP1R37, B3GALT1, SPAM1, USP29, FAM117A, KISS1, KIAA1654, TAS2R1, OR10H2, MMP28, DNAH6,
THPO, MC3R, LHCGR, NEB, HCRTR1, GFM1, KIF26B, OR2B6, DUSP22, FAM120A, GRIA4, MTMR10, ADAM11, WARS1, RAB40A, USP53, COQ8B, ADRA1A, HS6ST1, TTTY2, OR10J1, GJA5, IL1A, FAM182A, RS1,
DNAH9, CHAF1A, TTLL5, PDE6B, LCOR, TNP2, GUCA1A, GRIK2, IL17A, TBC1D2B, IVD, ATPAF2, TEP1, SLC2A4, NCR2, IDS, DCC, RARS2, GRIK1, CABP2, KDM4D, SPATA6L, HIKESHI, MAU2, KRT12,
DYRK2, GNA15, PGAP1, SOX14, HSD3B2, CHRNA4, CLSPN, ABCA2, ADAMTS7, MTRF1L, FRMD1, JMJD4, TMEM143, CHAT, PROP1, WRNIP1, HTN1, MSI1, ADCYAP1, DNAJB5, KRT37, GCK, G6PC2, HRH4, CDADC1,
PNRC1, PRKDC, VPS50, GNRHR, MYCT1, P2RX3, H4C1, AKAP13, KIF24, KMT2A, TTC22, LARGE1, PSG2, LINC00474, RHPN1-AS1, PRR5L, GHRHR, CCR3, NEIL1, ANKRD34C, ADCY2, SGCD, OR3A1, NOCT, DSCR4,
RIOK2, CTAGE11P, CACNB4, RBMXL2, PDE11A, EDA, CBFA2T3, FN3K, CRISP2, MAGEB3, MIR622, PGR, PAX3, CRYBB2, CEP295, IFNA14, CAPN9, ZNF749, GNRH1, DBP, KIR2DL1, RASSF2, OR2J2, RREB1, JAK3,
FAM186A, LINC01558, STAT2, GK2, OR2B2, TRBV10-2, ANGPTL4, SLC8A2, FRYL, KIR2DS3, CEP97, KRT31, TARS2, FAM131B, ADAMTS6, SH3BGR, ITSN1, OR1E1, BMP10, MBTD1, HCN4, RAVER2, IKZF3, ALX3, MAOB,
DIAPH2-AS1, RO60, GSTT4, CBX2, ZBED4, TIGD6, MGC12488, EVI5, APOL5, TREM1, KIR3DL1, TAS2R8, MT3, EWSR1, FOXE3, PRKD1, LRP5, NIN, CYP2C19, PGK1, HR44, CADM3, ZFP37, NPAP1, GRIN2B,
BMP8B, ZIC3, CDHR5, CSNK1A1, GNB1L, TCEA2, DNAJC17, MKRN7P, CYP2U1, GEMIN8, ZNF345, AVPR1A, MYO3A, APBB3, CCL27, TAF1B, IFNA16, JPH2, NR5A1, DDR1-DT, PTPRB, IL9R, FRMPD1, KLHL11, RPL10,
LRRN2, NUDT7, HNRNPM, KIR2DL4, NOVA2, NABP1, OR1D2, PPBPP2, SLC4A3, TBR1, RAB36, ATP1B2, AGTR2, ARSD, KANK1, OR7C2, LRIT1, BRS3, TLE2, SPRYD7, USP49, OR3A2, ARMH3, FAM234B, CRACDL,
NDUFB8, OR12D3, C19orf73, ESRRB, MORC1, SHANK1, R3HCC1L, IL25, FAABTP, KIF3B, ST7L, IFNW1, GRK5, MC2R, MINDY2, GRIP1, PAMR1, CDH11, PCDH11Y, MGC13053, ADAM3A, SLITRK2, SERPINA7, PARN, ABCA1,
EPCIP, CYLD, LOC220077, AR, CSRNP2, MAGEC3, H4C13, PFKFB1, PAX4, LOC1720, OPN1SW, SIRPA, RPL13, BPY2, S1PR5, MLLT1, TNNI3K, CYLC1, HCAR3, PMCHL1, MCHR1, EMSY, GABRB2, DRD3, HDC

Down-regulated or lower (300):
AAR2, ABCB6, ABCG4, ACTB, ACTR1A, ACVR2A, AFTPH, ALS2CL, ANKFY1, AP1G2, APBA1, APEX2, AQP6, ARAP3, ARF3, ARHGAP29, ARL3, ARL8B, ASCC1, ASF1B, ATP5MC1, ATP5PF, ATP6V0B, ATP6V1F, AVL9,
B4GALT4, BBOX1, BIRC5, BORA, BORCS6, BSN, C11orf58, C5orf22, CACNA1B, CACTIN, CALML4, CAMK2B, CBLL1, CBX3, CBX5, CCDC22, CCDC85C, CCL20, CCNE1, CD5L, CDCA8, CDHR1, CDX1, CELSR3, CFAP69,
CFL1, CHCHD3, CKLF, CLCNKB, CLDN9, CLINT1, CLPX, CMPK1, CNTNAP2, COL7A1, COPZ1, CORO1C, CORO7, COX6B1, COX7C, CPLANE2, CRY2, CSF1R, CTSL, CYREN, CYTH1, DDB2, DDX46, DDX54, DGKZ,
DHRS11, DLG3, DNAJB12, DNAJC16, DOCK10, DPM2, DPY19L1, DPY19L4, DSG1, DTYMK, DYNC1LI1, E2F6, EBAG9, EBNA1BP2, EDC4, EDF1, EIF3I, ELAVL2, EMC8, EPB41L1, EXOC1, FAM76A, FBXL15, FLJ11710, FLNB,
FRMD4A, FRS3, FUZ, G6PD, GATB, GCFC2, GDE1, GDF15, GEMIN2, GEMIN7, GMEB1, GMIP, GOLGB1, GOSR2, GP1BB, H2AC14, HAAO, HAND1, HAUS3, HDAC4, HGC6.3, HKDC1, HLA-DRB1, HNF1B, HOXB3,
HR, HSD17B10, IARS2, IGBP1, IGH, INPP5J, INPP5K, INPPL1, IQCC, ITGA10, ITGAE, ITGB5, KAT5, KATNB1, KCNAB2, KCNQ4, KIAA0586, KIF14, KIF15, KIF18B, KIR2DS5, KLHL36, KSR1, KYNU, LARS2,
LHX1, LINC02249, LLGL2, LMTK2, LOC79999, LORICRIN, LRAT, LRCH4, LSM3, LSM4, LUC7L, LYRM1, MAP4K1, MAPRE3, MATN4, MBTPS2, MCM10, MDFI, ME3, MED8, MFAP3, MKI67, MNT, MRPL28, MRPS28,
MSH6, MTIF2, MTMR14, MYL10, NAA80, NCAPH, NDUFAF3, NDUFS7, NGB, NIF3L1, NIPSNAP1, NONO, NOS1, NR1H3, NRBF2, NUBP2, OSBPL7, P3H4, P4HA2, PAK4, PART1, PBK, PCGF2, PDE8A, PEX6,
PIGK, PIN4, PLEKHO2, PLSCR1, PPIA, PPIEL, PPIH, PPP3CB, PRDM1, PRDM16, PROSER1, PRSS8, PSD4, PSEN2, PSMB6, PSMG2, PSPN, PTBP1, PTMA, PTPRN, PTPRT, PUF60, RAB14, RAB40C, RBM12,
RCE1, RNF126P1, RNF38, RPL39, RPN1, RPN2, RPS2, RPS23, RPS29, RPS3, RPS4X, RPS6KA4, RPS6KB1, RPS8, RPSA, RRP7A, RUNX2, S100A3, SEC13, SETD4, SH2B1, SH3GL1, SLC35F6, SLC48A1, SLC6A15,
SLC9A5, SLCO2B1, SMARCD1, SMYD5, SOX15, SOX4, SPART, SPDL1, SRRT, SRSF3, STOML2, STUB1, TAT, TEAD3, TEDAR, THADA, TIA1, TIMELESS, TIMM9, TMEM208, TMEM50A, TNFRSF1B, TOM1, TOP3A, TOP6BL,
TP53TG5, TPX2, TROAP, TRPC1, TYMS, U2SURP, UBE2NL, UPF3A, URI1, USP32, USP33, UXT, VPS33B, VPS37B, WDR3, WRAP53, XBP1, XPO4, ZBTB7A, ZMAT4, ZMIZ2, ZMYM1, ZNF174, ZNF282, ZNF32
